Ixazomib citrate_hTERT-HPNE
Homo sapiens, Harmonizome dataset Tahoe Therapeutics Tahoe 100M Perturbation Atlas

Ixazomib citrate perturbation in hTERT-HPNE cell line (Tahoe Therapeutics)

Set type: drug perturbation
Association: gene-drug perturbation associations by differential expression of gene following drug perturbation
Measurement: gene expression by RNA-seq

Increased expression (100):
HSP90AA1 HSP90AB1 HSPA8 FTL UBC MYH9 ASPH DST SQSTM1 HSPA1A HSPH1 DYNC1H1 HNRNPA2B1 MMP1 HSPD1 INHBA MSN ITGA2 PRKG1 NPM1 AKAP12 MACF1 PPP1R15A GLIS3 MAP1B
ANXA1 TRIO RPS6 TAPBP ITPR1 PSMD14 JARID2 UBR3 CTSB ABCA1 VCP RPS3 PSMD2 TPM3 KIF1B EIF4A2 HSPB1 BNIP3 GREM1 SPATS2 SFTPA2 ADAMTS6 NAV1 DNAJA1 PSMD1
PAPPA RPL14 PRRC2C SPTBN1 VMP1 SRGN WNT5A CXCL8 NAP1L1 HSPA1B PSMD11 FAM219A ECPAS TAX1BP1 CLTC KIF5B BAG3 SRRM2 PSMA7 NMT1 NCKAP1 KTN1 UBQLN1 SPTAN1 DNAJB1
SNX29 HADHA HIVEP2 SOD1 TMED9 ST13 UBXN4 EIF3A CALCOCO2 FBN1 SERINC1 TMA7 RAI14 PTGES3 TIAL1 TXNRD1 UBB TMF1 NAV3 HSPA9 UBR2 KCNMA1 EEF1G DLGAP3 TFPI2

Decreased expression (100):
VIM GAPDH STC1 NDRG1 TMSB10 HSP90B1 ERO1A FN1 P4HB FNDC3B REV3L ADM PABPC1 ELL2 RPLP1 RBPJ PHLDA1 GOLGA4 PKM SPARC LOC112694756 LGALS1 SGIP1 SPAG9 RUNX1
NAMPT USP3 LOX MARCKS FAM13A ZNF292 HSPA5 EEF2 IER3 ATP13A3 HILPDA LDHA HLA-A UGCG FTH1 SLC2A3 CALU P4HA1 SETD5 SEC24D POLR2A ATP2B1 NUP58 MT2A RNF145
ADAM9 CD44 OGA HMGA1 LMAN1 TIMP2 LMNA S100A6 KMT2E EIF1 NFKBIA ITGB1 RPL28 PFN1 WSB1 PER1 GNAS RLF HELZ LCORL ACTG1 ATP8B1 COPA BTG1 CDC27
FNDC3A ANXA5 FGFR1 NALF1 CCND1 COL6A3 NFKB1 CAV1 ARIH1 MRPS6 GFPT1 RYBP NR4A2 STAT3 CSNK1E FAM162A INSIG1 ANKRD11 ANKRD28 ARID4B ANXA2 RRBP1 COL4A2 PTEN TXNIP
